# CRCGN014_HEPG2_3H:L08

Organism: Homo sapiens
Source: Harmonizome dataset Carcinogenome Chemical Perturbation Carcinogenicity Signatures
Set type: small molecule perturbation
Association: gene-small molecule perturbation associations by differential expression of gene following small molecule perturbation
Measurement: gene expression by L1000 assay

4-chloro-4'-aminodiphenylether 39.2 um perturbation at 3 h in HEPG2 (Carcinogenome)

Increased expression (32):
- DDIT4 (DNA damage inducible transcript 4)
- NUDT9 (nudix hydrolase 9)
- NOL3 (nucleolar protein 3)
- HYOU1 (hypoxia up-regulated 1)
- AMDHD2 (amidohydrolase domain containing 2)
- CCNF (cyclin F)
- STIMATE (STIM activating enhancer)
- CSK (C-terminal Src kinase)
- ADRB2 (adrenoceptor beta 2)
- ABCC5 (ATP binding cassette subfamily C member 5)
- PCK2 (phosphoenolpyruvate carboxykinase 2, mitochondrial)
- INPP4B (inositol polyphosphate-4-phosphatase type II B)
- HPRT1 (hypoxanthine phosphoribosyltransferase 1)
- CCDC92 (coiled-coil domain containing 92)
- CDK19 (cyclin dependent kinase 19)
- MTHFD2 (methylenetetrahydrofolate dehydrogenase (NADP+ dependent) 2, methenyltetrahydrofolate cyclohydrolase)
- HOXA10 (homeobox A10)
- TRIB3 (tribbles pseudokinase 3)
- PRKCH (protein kinase C eta)
- IKBKE (inhibitor of nuclear factor kappa B kinase subunit epsilon)
- TIMM17B (translocase of inner mitochondrial membrane 17B)
- ABHD6 (abhydrolase domain containing 6, acylglycerol lipase)
- LPAR2 (lysophosphatidic acid receptor 2)
- GATA2 (GATA binding protein 2)
- ALAS1 (5'-aminolevulinate synthase 1)
- TBC1D10C (TBC1 domain family member 10C)
- MANF (mesencephalic astrocyte derived neurotrophic factor)
- MLLT11 (MLLT11 transcription factor 7 cofactor)
- RPL39L (ribosomal protein L39 like)
- CDKN1B (cyclin dependent kinase inhibitor 1B)
- BAG3 (BAG cochaperone 3)
- KANK3 (KN motif and ankyrin repeat domains 3)

Decreased expression (22):
- CDC20 (cell division cycle 20)
- ST6GALNAC2 (ST6 N-acetylgalactosaminide alpha-2,6-sialyltransferase 2)
- ZNF586 (zinc finger protein 586)
- OXA1L (OXA1L mitochondrial inner membrane insertase)
- PRPF4 (pre-mRNA splicing tri-snRNP complex factor PRPF4)
- PKIG (cAMP-dependent protein kinase inhibitor gamma)
- CCNB1 (cyclin B1)
- PCNA (proliferating cell nuclear antigen)
- TCERG1 (transcription elongation regulator 1)
- CCNB2 (cyclin B2)
- NT5DC2 (5'-nucleotidase domain containing 2)
- POLR2I (RNA polymerase II subunit I)
- SLC35F2 (solute carrier family 35 member F2)
- PEG10 (paternally expressed 10)
- FABP5 (fatty acid binding protein 5)
- DHRS7 (dehydrogenase/reductase 7)
- FGFR4 (fibroblast growth factor receptor 4)
- CAPNS1 (calpain small subunit 1)
- GTF2A2 (general transcription factor IIA subunit 2)
- COX6B1 (cytochrome c oxidase subunit 6B1)
- GNAS (GNAS complex locus)
- DNMT1 (DNA methyltransferase 1)
